Organism: Homo sapiens
Source: Harmonizome dataset LINCS L1000 CMAP CRISPR Knockout Consensus Signatures
Set type: gene perturbation
Association: gene-gene associations by differential expression of gene A following perturbation of gene B
Measurement: gene expression by L1000 assay

Increased expression (250):
ZDHHC6, USP7, SERPINF1, SFRP4, C3, ASPN, CCL20, SERPINA5, LGALS13, AEBP1, DCN, POLG2, PDGFRL, CXCL12, XIC, SEMA3C, MMP11, SFRP1, ISLR, MFAP5, DLK1, CD200, THBS2, PEG3, COL6A3,
STK10, GABRP, LGALS3BP, MTUS1, PEG10, OGN, CHST15, CRABP2, CLTB, GAPDH, OSR2, MXRA5, RGS10, FAM171A1, AKR1B10, TMC5, PLAT, PDGFRA, ABLIM1, THBS1, PDZRN3, SYNE3, TFF1, CST6, CCN2,
CILP, MLPH, LUM, SCGB2A1, CTSK, EMP2, FABP4, WFDC2, ADH1B, LRRC15, COL10A1, COL5A1, COL16A1, MUC4, COL15A1, CEL, SERPINB9, GCNT3, MARCKSL1, CEMIP, ACSL5, PLS3, OLFML3, LTB, ESR1,
LCN2, EIF5A, PLXNC1, PCOLCE, HLA-DQA1, SCGB1D2, LAMP5, NBL1, NAT1, CCN5, CDH1, MX2, KRT81, EYA2, AKAP12, CLIC5, HTRA1, IFITM3, LHFPL6, COL1A2, NID2, BID, CES1, TP53I3, RIPK4,
CNN3, OLFML1, EMP1, MFAP2, SRPX, COL14A1, PYCARD, MARCKS, IGF1, KRT7, FGF9, ATP6V0D1, SLIT1, MUC5B, CALML5, ALB, EPS8, GLT8D2, TNIP1, MBD1, ALDH1A2, CLEC11A, CTSH, CAPNS1, SERPINB2,
SNAI2, RGS16, MYOF, KLF2, ITM2C, FHOD3, PTGIS, SCPEP1, MX1, COL3A1, HSPA6, MVP, EGR3, TCF7L2, LPXN, MGP, PGAM1, ECM2, JCHAIN, C1S, POU2AF1, SULT1A1, PDLIM2, ACTA2, AGR2,
PLXNB2, BTG2, CEACAM7, RBM39, INHBA, STEAP1, TPPP3, BAMBI, INAVA, INHBB, C7, LAMA2, RRP12, FXYD5, C14orf132, CACNB3, NID1, ALDH1A3, CDC20, GASK1B, RFTN1, SCNN1A, TOX3, PDGFD, COL5A2,
COMP, MOXD1, WT1, GREB1, NUPR1, PLK3, HLA-DRB1, SGCE, PTK2, EPCAM, CD93, KLF4, CHP1, ADORA2B, KRT19, FBLN1, CD55, LTBP2, CX3CR1, DSP, CASP10, LRRC17, HSPH1, FGB, CUL3,
ZDHHC13, SERPINA1, UXT, FGG, CNN1, HYAL1, HPGD, AMIGO2, AMPH, GPNMB, RIMS3, SUPV3L1, NDUFB8, TCIRG1, PPP1R15A, IKBKE, DKK1, IFITM2, PDCD4, AHNAK, LAD1, EPHX1, RARA, COL1A1, RRAD,
NUAK1, PLIN3, FILIP1L, FLRT2, PRDX3, GUCY2C, EPYC, HMGA1, DACT1, EIF6, MDFIC, NT5E, SDC1, RAB25, BEX4, GPRC5A, TUFM, ELF3, IGFBP4, CEP15, CTNND1, S100A7, MUC16, CADPS2, TCEAL9

Decreased expression (250):
MAP7, SYNGR3, CLU, RPS4Y1, EIF1AY, ARHGEF12, AMACR, KDM5D, SLC27A2, SPINK2, AKAP7, NEFH, RBM34, QDPR, PDGFC, AQP1, NPY, TCIM, HOPX, MRPS16, RNF128, SERPINI1, SNX11, SLC3A1, FAM107A,
CASP2, NFATC3, SLC6A8, SNX10, PPM1H, CNOT4, CHI3L1, GUCY1B1, TSPAN13, LTF, CRYAB, GPX3, CHEK2, PCSK1, KCNJ16, STOM, PRDX2, CKS2, AMD1, PHACTR2, IMPA2, CSRP3, BPGM, TXNIP, FGFR3,
GAP43, ANXA3, HTATIP2, SCRG1, TMEM106B, EPHA4, ANAPC10, SLC4A4, GNG10, DHRS11, ALDH5A1, GLOD4, VSIG4, SELENOP, MTCL1, PRDX4, RPA3, KLF11, CPA3, CST7, ARAP2, PTHLH, CAAP1, PPP2R2B, ZBTB16,
ELANE, SLC37A4, PMP2, APOLD1, ATP8A1, GRIA2, COQ8A, SH3YL1, TENT5C, PPBP, PKP1, LMO3, DNAJC6, NRIP3, GFAP, DMD, GALNT11, XK, ATP6V1G1, PRUNE2, BHLHE41, FOXF1, LSM5, LY75, CACNA1A,
MAP3K5, EDNRB, ALOX5AP, GUCY1A1, CCND2, FKBP5, RNASE1, TTR, POLE3, TIMP4, GPR37, CD40, CLC, FLRT3, GLUL, COX7A2, SNCA, ABCB1, SMAD6, SLA, PLEKHB1, PDE3B, SMC2, COX7B, SLC1A3,
TPD52L1, KIF14, NKX2-2, IDO1, PROM1, DENND1B, SUV39H1, LEPR, PTPRZ1, RACGAP1, LIMA1, NNMT, RASIP1, ABCC3, PAX6, SSX2IP, QKI, CADM1, CRYL1, SLC17A1, TENT5A, TRIM29, MYL1, COMMD8, GGH,
LRRN3, NFIB, TP63, SLCO4C1, APLP2, KCNK3, NDRG1, TRIM9, PIP5K1B, ENOPH1, DDX3Y, CA9, EML4, TSPYL1, NES, S100A8, GPSM2, NTRK2, CD59, NDFIP1, CA12, TAL1, TMEM100, NRCAM, PGBD5,
LSM3, TMEM38B, KBTBD11, TPK1, ALDH8A1, PTPRN2, NIBAN1, GNAQ, SLC15A2, ASNS, FCER1A, SC5D, CYTL1, CDH3, ATP8B4, NEMP1, TACC1, NACC2, FOXD1, HDHD5, TFPI, NDUFB1, TNFAIP6, LPAR1, SEL1L3,
ING2, ZNHIT3, CCNB2, KCND3, ZNF329, TCN1, TSFM, PDE4D, COLGALT2, CDC14B, PRPF4, SLC17A3, COXFA4, SORL1, FAM30A, MRFAP1L1, PRSS21, RLIG1, CNR1, CKS1B, GLYAT, CCL13, PPIG, RNASE3, HAVCR1,
ABCA2, MRPS33, ACSM3, HBD, PENK, RNASE2, TBL1XR1, SIPA1L1, CD9, TMEM47, SLC1A1, DPM3, SLC26A2, PDSS2, ENPP4, DIRAS2, TACC3, KRT17, TSC22D1, CBX3, CHRM3, EPB41L4B, ME1, RDX, RNF4

Gene set: SMTNL1
Link: https://ncbi.nlm.nih.gov/gene/219537
